BRD-K58214070_N-{3-[(2-Chloro-acetyl)-(4-nitro-phenyl)-amino]-propyl}-2,2,2-trifluoro-acetamide_VCAP_6.0_h_10.0_um
Homo sapiens, Harmonizome dataset LINCS L1000 CMAP Signatures of Differentially Expressed Genes for Small Molecules

Set type: small molecule perturbation
Association: gene-small molecule associations by differential expression of gene following small molecule perturbation
Measurement: gene expression by L1000 assay

Increased expression (91):
- DDIT4 (DNA damage inducible transcript 4)
- SCD (stearoyl-CoA desaturase)
- HERPUD1 (homocysteine inducible ER protein with ubiquitin like domain 1)
- HNRNPH1 (heterogeneous nuclear ribonucleoprotein H1)
- DHCR7 (7-dehydrocholesterol reductase)
- FN1 (fibronectin 1)
- CCNL1 (cyclin L1)
- COMP (cartilage oligomeric matrix protein)
- HSPH1 (heat shock protein family H (Hsp110) member 1)
- PPP1R15A (protein phosphatase 1 regulatory subunit 15A)
- NEAT1 (nuclear paraspeckle assembly transcript 1)
- SQLE (squalene epoxidase)
- HSPA1A (heat shock protein family A (Hsp70) member 1A)
- HMOX1 (heme oxygenase 1)
- ARC (activity regulated cytoskeleton associated protein)
- ZFP36 (ZFP36 zinc finger CCCH-type)
- SERPING1 (serpin family G member 1)
- PTPRO (protein tyrosine phosphatase receptor type O)
- TRA2A (transformer 2 alpha homolog)
- LRRC15 (leucine rich repeat containing 15)
- AKR1C2 (aldo-keto reductase family 1 member C2)
- PCSK1 (proprotein convertase subtilisin/kexin type 1)
- HSPA2 (heat shock protein family A (Hsp70) member 2)
- LTBP2 (latent transforming growth factor beta binding protein 2)
- VEGFA (vascular endothelial growth factor A)
- SRSF7 (serine and arginine rich splicing factor 7)
- FOS (Fos proto-oncogene, AP-1 transcription factor subunit)
- ATF3 (activating transcription factor 3)
- MARCHF6 (membrane associated ring-CH-type finger 6)
- KLHL24 (kelch like family member 24)
- WSB1 (WD repeat and SOCS box containing 1)
- FOXO3 (forkhead box O3)
- COL15A1 (collagen type XV alpha 1 chain)
- GUSBP3 (GUSB pseudogene 3)
- TUBB2B (tubulin beta 2B class IIb)
- BTG1 (BTG anti-proliferation factor 1)
- INSIG1 (insulin induced gene 1)
- DDIT3 (DNA damage inducible transcript 3)
- JUN (Jun proto-oncogene, AP-1 transcription factor subunit)
- MFAP5 (microfibril associated protein 5)
- IRF4 (interferon regulatory factor 4)
- PFKFB3 (6-phosphofructo-2-kinase/fructose-2,6-biphosphatase 3)
- NRCAM (neuronal cell adhesion molecule)
- GADD45B (growth arrest and DNA damage inducible beta)
- PLOD2 (procollagen-lysine,2-oxoglutarate 5-dioxygenase 2)
- PNP (purine nucleoside phosphorylase)
- MAN1A1 (mannosidase alpha class 1A member 1)
- CADM1 (cell adhesion molecule 1)
- GOLGA8A (golgin A8 family member A)
- GLS (glutaminase)
- H2BC8 (H2B clustered histone 8)
- DUSP1 (dual specificity phosphatase 1)
- EGR1 (early growth response 1)
- IER5 (immediate early response 5)
- TSPYL2 (TSPY like 2)
- SLC7A11 (solute carrier family 7 member 11)
- ROBO1 (roundabout guidance receptor 1)
- SFRP4 (secreted frizzled related protein 4)
- UCHL1 (ubiquitin C-terminal hydrolase L1)
- COL5A2 (collagen type V alpha 2 chain)
- CCND2 (cyclin D2)
- HMGCS1 (3-hydroxy-3-methylglutaryl-CoA synthase 1)
- HSPA6 (heat shock protein family A (Hsp70) member 6)
- COL6A1 (collagen type VI alpha 1 chain)
- FOSB (FosB proto-oncogene, AP-1 transcription factor subunit)
- SERPINF1 (serpin family F member 1)
- SLC25A36 (solute carrier family 25 member 36)
- N4BP2L2 (NEDD4 binding protein 2 like 2)
- KIF14 (kinesin family member 14)
- KLHL21 (kelch like family member 21)
- ALDOA (aldolase, fructose-bisphosphate A)
- MEG3 (maternally expressed 3)
- TXNRD1 (thioredoxin reductase 1)
- 1060P11.3
- RBP4 (retinol binding protein 4)
- LOC100272216
- ADM (adrenomedullin)
- NPC1 (NPC intracellular cholesterol transporter 1)
- PELI1 (pellino E3 ubiquitin protein ligase 1)
- BAG3 (BAG cochaperone 3)
- SCG5 (secretogranin V)
- ITM2C (integral membrane protein 2C)
- SST (somatostatin)
- BNIP3 (BCL2 interacting protein 3)
- ANKRD12 (ankyrin repeat domain 12)
- COL10A1 (collagen type X alpha 1 chain)
- GLA (galactosidase alpha)
- JUNB (JunB proto-oncogene, AP-1 transcription factor subunit)
- CALCA (calcitonin related polypeptide alpha)
- PLAU (plasminogen activator, urokinase)
- DNAJB1 (DnaJ heat shock protein family (Hsp40) member B1)

Decreased expression (83):
- SPDEF (SAM pointed domain containing ETS transcription factor)
- TNFSF10 (TNF superfamily member 10)
- SUCLG2 (succinate-CoA ligase GDP-forming subunit beta)
- PSD3 (pleckstrin and Sec7 domain containing 3)
- OXTR (oxytocin receptor)
- ERBB2 (erb-b2 receptor tyrosine kinase 2)
- DCXR (dicarbonyl and L-xylulose reductase)
- PPP3CA (protein phosphatase 3 catalytic subunit alpha)
- CCNB2 (cyclin B2)
- SLC4A4 (solute carrier family 4 member 4)
- C1orf116 (chromosome 1 open reading frame 116)
- ATMIN (ATM interactor)
- PLK1 (polo like kinase 1)
- PDE4B (phosphodiesterase 4B)
- HPF1 (histone PARylation factor 1)
- RBM47 (RNA binding motif protein 47)
- TARP (TCR gamma alternate reading frame protein)
- PSPH (phosphoserine phosphatase)
- JAG1 (jagged canonical Notch ligand 1)
- CDC20 (cell division cycle 20)
- PSMB8 (proteasome 20S subunit beta 8)
- HES1 (hes family bHLH transcription factor 1)
- FOLH1 (folate hydrolase 1)
- ANK3 (ankyrin 3)
- NKX3-1 (NK3 homeobox 1)
- CAPZA2 (capping actin protein of muscle Z-line subunit alpha 2)
- IDH1 (isocitrate dehydrogenase (NADP(+)) 1)
- CA12 (carbonic anhydrase 12)
- CANT1 (calcium activated nucleotidase 1)
- MYC (MYC proto-oncogene, bHLH transcription factor)
- KLK3 (kallikrein related peptidase 3)
- ECI2 (enoyl-CoA delta isomerase 2)
- KRT7 (keratin 7)
- SERPINB5 (serpin family B member 5)
- LRRN3 (leucine rich repeat neuronal 3)
- MLPH (melanophilin)
- NFIB (nuclear factor I B)
- GABRP (gamma-aminobutyric acid type A receptor subunit pi)
- B3GNT1
- TMPRSS2 (transmembrane serine protease 2)
- ADAM10 (ADAM metallopeptidase domain 10)
- ERLIN1 (ER lipid raft associated 1)
- GATA2 (GATA binding protein 2)
- HMBS (hydroxymethylbilane synthase)
- DEGS1 (delta 4-desaturase, sphingolipid 1)
- STEAP1 (STEAP family member 1)
- PDLIM5 (PDZ and LIM domain 5)
- GPD1L (glycerol-3-phosphate dehydrogenase 1 like)
- SOX9 (SRY-box transcription factor 9)
- HPGD (15-hydroxyprostaglandin dehydrogenase)
- BASP1 (brain abundant membrane attached signal protein 1)
- MYBPC1 (myosin binding protein C1)
- TCN1 (transcobalamin 1)
- S100A12 (S100 calcium binding protein A12)
- ARHGAP6 (Rho GTPase activating protein 6)
- CYP3A5 (cytochrome P450 family 3 subfamily A member 5)
- UQCR10 (ubiquinol-cytochrome c reductase, complex III subunit X)
- FXYD3 (FXYD domain containing ion transport regulator 3)
- KLK2 (kallikrein related peptidase 2)
- NBN (nibrin)
- TPM1 (tropomyosin 1)
- AGTR1 (angiotensin II receptor type 1)
- PTGES (prostaglandin E synthase)
- IGFBP3 (insulin like growth factor binding protein 3)
- PLAC8 (placenta associated 8)
- UROD (uroporphyrinogen decarboxylase)
- IMP3 (IMP U3 small nucleolar ribonucleoprotein 3)
- GPX1 (glutathione peroxidase 1)
- PTN (pleiotrophin)
- SEMA3C (semaphorin 3C)
- NRIP1 (nuclear receptor interacting protein 1)
- AKAP7 (A-kinase anchoring protein 7)
- IGFBP1 (insulin like growth factor binding protein 1)
- DAG1 (dystroglycan 1)
- NIPSNAP2 (nipsnap homolog 2)
- MARCKSL1 (MARCKS like 1)
- GLRX (glutaredoxin)
- HOXA10 (homeobox A10)
- MME (membrane metalloendopeptidase)
- LTF (lactotransferrin)
- CA2 (carbonic anhydrase 2)
- PLAAT4 (phospholipase A and acyltransferase 4)
- NPY (neuropeptide Y)
